Organism: Homo sapiens
Source: Harmonizome dataset Carcinogenome Chemical Perturbation Carcinogenicity Signatures
Set type: small molecule perturbation
Association: gene-small molecule perturbation associations by differential expression of gene following small molecule perturbation
Measurement: gene expression by L1000 assay

Increased expression (9):
WFS1, SSBP2, CXCR4, ACAA1, MAPK9, FBXO7, CADM1, SUPV3L1, MMP2

Decreased expression (33):
NUP85, KIF14, PRPF4, CREG1, SAP30BP, TMEM94, PSMB8, MSN, ARID4B, PRCP, RBM34, GRB2, MRPS7, KRT14, HDHD3, LLGL2, SLC31A1, ATP6V1G1, FAM131A, BASP1, KCTD2, NAT9, ATP5PD, TOMM20, MRPL58,
FKTN, SLC35A1, NTS, POLE3, CD81, TTF1, ACOX1, KLHL27

Gene set: CRCGN017_MCF10A.WT.HP_24H:A11
2,3',4,4'-tetrachloro-1,1'-biphenyl 34.0 um perturbation at 24 h in MCF10A.WT.HP (Carcinogenome)
